Organism: Homo sapiens
Source: BioGRID ORCS
Library: Human CRISPR Activation Pooled Library (Calabrese) (CRISPRa, activation, SAM (NLS-dCas9-VP64/MS2-p65-HSF1))
Format: Pool, positive selection
Genes scored: 18885
Analysis: RSA
Hit criterion: Score.1 (Log10 (p-value)) < -2.0
Study: Schleicher EM (2020), PMID 33137164

Hits (208):
KLF10, MGAT4A, RPL10L, PANX3, PHYHIP, NOAZFP, OR8U1, SHANK3, GTF2H2C, FOLH1, CHCT1, DECR2, SETD1B, ADGB, CSTB, IRF2BP2, IRAK4, ZNF563, SCCPDH, CHFR, PTPRN2, RHOT1, MARCHF1, RNF151, TBX10,
LRRTM2, MOB2, EVC, CFHR4, TAL1, AFF3, TMEM120B, ZNF146, TGDS, MOGAT1, PSMB10, PCMTD2, MIEF2, DSN1, ZNF814, EMP1, NXPH4, NEURL1, GPR65, LPIN3, CTDSP2, ZCCHC7, ISX, OGA, RIPPLY1,
FERMT2, KRTAP13-4, LUM, METAP1D, PCBP1, CAPG, TRERF1, RSU1, SNX12, PIGB, OR8D4, NTRK3, C1QTNF6, OR52E4, LGALS1, POGZ, HOXC11, BMPR1A, CD58, NIBAN1, ACTN3, PPIA, CDKN2C, IL18R1, NRG4,
NXPH3, POU6F2, HGS, PPFIA4, EFNA1, IFNA7, FAM120AOS, NCDN, ZNF516, CLN3, ARHGAP27, ARL16, FOXN2, OR8A1, FBF1, TIFAB, ITGB1BP1, LMTK2, MFSD6, OGFOD3, DFFB, KRT86, SCG3, HMGN2, CDR1,
MAPKAPK2, TRAF3IP3, C1orf35, WDR70, MRPL36, BTN3A3, SLC45A2, WAC, RAB31, SERP1, SLFN5, GCNT4, LOC389602, SCAF1, KIF2A, APEX2, SHOX, POC1A, RPS27, ORC3, RAB17, IL22RA1, DEFB130B, ST3GAL6, ZNF273,
SF3B4, SPATC1L, ARPC5, DLX1, GRN, MMACHC, CEP120, S100Z, TRMT1, RRM2B, CHST1, OR6C74, FAM153A, SLC35E4, TMEM143, FFAR2, TAS2R46, TMED10, RIOK3, IST1, PRKD2, SPINK5, ALDH3B2, ATP13A5, C8A,
NEUROG1, KRTAP4-11, ABCB4, FBXO40, ZNF324, BLOC1S2, RTL8A, YPEL4, ST8SIA3, KIF21A, NRXN1, CALM1, CTPS2, SGO2, FSD1, CFAP99, KRT16, EME1, LMTK1, C8orf74, STOX2, STON2, BPNT1, C2orf78, HDGFL2,
MBD2, STX19, ST8SIA5, GABRA3, PDE7B, BLNK, F11R, TUBA8, SLC25A3, RELL1, SAMD10, DPP4, COL9A1, PRUNE1, LRRFIP2, RAD51AP1, OR4B1, LCN2, CD28, CLEC4A, PPT1, JPH3, EPOR, GSTO2, KLHL9,
RFWD3, NUAK1, SLC10A5, WDR64, KLB, HMG20B, GAB3, TBL2

Screen: Increased drug resistance in MCF-10A, AZD6738 3.6 µM
Activation of the hit gene confers resistance to ATR inhibitor AZD6738
Cells: MCF-10A (Mammary Epithelial Cell Line)
Setup: Drug Exposure, 14 Days, AZD6738 3.6 µM
Phenotype: response to chemicals
